Set: CPC011 MCF7 24H-irbesartan-10.0
Species: Homo sapiens
Database: Enrichr library LINCS L1000 Chem Pert
Set type: genes differentially expressed after treatment with a drug or compound
Resource: https://clue.io/

Up-regulated or higher (96):
- ACSBG1 (acyl-CoA synthetase bubblegum family member 1)
- ACTG1 (actin gamma 1)
- ADIPOR2 (adiponectin receptor 2)
- ADRB3 (adrenoceptor beta 3)
- AJAP1 (adherens junctions associated protein 1)
- AKR1C3 (aldo-keto reductase family 1 member C3)
- ALDH7A1 (aldehyde dehydrogenase 7 family member A1)
- ALPK1 (alpha kinase 1)
- APBB2 (amyloid beta precursor protein binding family B member 2)
- APEH (acylaminoacyl-peptide hydrolase)
- APOA1 (apolipoprotein A1)
- ARL2BP (ARF like GTPase 2 binding protein)
- ASMTL (acetylserotonin O-methyltransferase like)
- ATP2B3 (ATPase plasma membrane Ca2+ transporting 3)
- ATP2B4 (ATPase plasma membrane Ca2+ transporting 4)
- ATP6V0A2 (ATPase H+ transporting V0 subunit a2)
- ATXN2L (ataxin 2 like)
- B9D2 (B9 domain containing 2)
- BAP1 (BRCA1 associated deubiquitinase 1)
- BBS4 (Bardet-Biedl syndrome 4)
- BCL7C (BAF chromatin remodeling complex subunit BCL7C)
- BMP15 (bone morphogenetic protein 15)
- BNIP3 (BCL2 interacting protein 3)
- BNIP3L (BCL2 interacting protein 3 like)
- BPESC1 (blepharophimosis, epicanthus inversus and ptosis candidate 1)
- CACFD1 (calcium channel flower domain containing 1)
- CALU (calumenin)
- CAPZA2 (capping actin protein of muscle Z-line subunit alpha 2)
- CCN2 (cellular communication network factor 2)
- CDC42 (cell division cycle 42)
- CENPS (centromere protein S)
- CLN8 (CLN8 transmembrane ER and ERGIC protein)
- COL18A1 (collagen type XVIII alpha 1 chain)
- CST6 (cystatin E/M)
- DDB2 (damage specific DNA binding protein 2)
- DECR1 (2,4-dienoyl-CoA reductase 1)
- DLEC1 (DLEC1 cilia and flagella associated protein)
- DNASE1L1 (deoxyribonuclease 1 like 1)
- DOHH (deoxyhypusine hydroxylase)
- DPT (dermatopontin)
- DR1 (down-regulator of transcription 1)
- EI24 (EI24 autophagy associated transmembrane protein)
- EPB41L1 (erythrocyte membrane protein band 4.1 like 1)
- EPS8 (EGFR pathway substrate 8, signaling adaptor)
- ETHE1 (ETHE1 persulfide dioxygenase)
- F7 (coagulation factor VII)
- FAM174C (family with sequence similarity 174 member C)
- FBXO21 (F-box protein 21)
- GINS2 (GINS complex subunit 2)
- GNAT1 (G protein subunit alpha transducin 1)
- GOLGA1 (golgin A1)
- GRIP2 (glutamate receptor interacting protein 2)
- GULP1 (GULP PTB domain containing engulfment adaptor 1)
- H3C11 (H3 clustered histone 11)
- HCG4B (HLA complex group 4B)
- HEBP1 (heme binding protein 1)
- HNRNPL (heterogeneous nuclear ribonucleoprotein L)
- HSPA13 (heat shock protein family A (Hsp70) member 13)
- HTR2C (5-hydroxytryptamine receptor 2C)
- HTR3A (5-hydroxytryptamine receptor 3A)
- HUNK (hormonally up-regulated Neu-associated kinase)
- IL16 (interleukin 16)
- INHBE (inhibin subunit beta E)
- INPP5D (inositol polyphosphate-5-phosphatase D)
- ITGAE (integrin subunit alpha E)
- ITGB3 (integrin subunit beta 3)
- KCND3 (potassium voltage-gated channel subfamily D member 3)
- KCNK7 (potassium two pore domain channel subfamily K member 7)
- KIAA0509
- L1CAM (L1 cell adhesion molecule)
- NALF2 (NALCN channel auxiliary factor 2)
- NOX4 (NADPH oxidase 4)
- NR2F6 (nuclear receptor subfamily 2 group F member 6)
- NR4A3 (nuclear receptor subfamily 4 group A member 3)
- OR7A5 (olfactory receptor family 7 subfamily A member 5)
- PDE4DIP (phosphodiesterase 4D interacting protein)
- PGGT1B (protein geranylgeranyltransferase type I subunit beta)
- PGRMC1 (progesterone receptor membrane component 1)
- PLEKHH3 (pleckstrin homology, MyTH4 and FERM domain containing H3)
- PNLIPRP2 (pancreatic lipase related protein 2 (gene/pseudogene))
- PPFIBP2 (PPFIB scaffold protein 2)
- PREPL (prolyl endopeptidase like)
- PRR14 (proline rich 14)
- PTPRC (protein tyrosine phosphatase receptor type C)
- RARB (retinoic acid receptor beta)
- RSU1 (Ras suppressor protein 1)
- SEC61A2 (SEC61 translocon subunit alpha 2)
- SNTB2 (syntrophin beta 2)
- TBC1D9B (TBC1 domain family member 9B)
- TCF12 (transcription factor 12)
- TCFL5 (transcription factor like 5)
- TCOF1 (treacle ribosome biogenesis factor 1)
- TEAD3 (TEA domain transcription factor 3)
- TEDC2 (tubulin epsilon and delta complex 2)
- TRIM13 (tripartite motif containing 13)
- XRCC4 (X-ray repair cross complementing 4)

Down-regulated or lower (75):
- AAK1 (AP2 associated kinase 1)
- ABHD2 (abhydrolase domain containing 2, acylglycerol lipase)
- ABI2 (abl interactor 2)
- ACHE (acetylcholinesterase (Yt blood group))
- ACTL7A (actin like 7A)
- ADAMTS2 (ADAM metallopeptidase with thrombospondin type 1 motif 2)
- AIMP2 (aminoacyl tRNA synthetase complex interacting multifunctional protein 2)
- ANGPT2 (angiopoietin 2)
- AP3S2 (adaptor related protein complex 3 subunit sigma 2)
- ARID4B (AT-rich interaction domain 4B)
- ASMT (acetylserotonin O-methyltransferase)
- ASPN (asporin)
- ATP2A3 (ATPase sarcoplasmic/endoplasmic reticulum Ca2+ transporting 3)
- ATP2C1 (ATPase secretory pathway Ca2+ transporting 1)
- ATP5PD (ATP synthase peripheral stalk subunit d)
- BCR (BCR activator of RhoGEF and GTPase)
- BMP7 (bone morphogenetic protein 7)
- BRAP (BRCA1 associated protein)
- CADM3 (cell adhesion molecule 3)
- CAPN6 (calpain 6)
- CAPN9 (calpain 9)
- CCNC (cyclin C)
- CDK7 (cyclin dependent kinase 7)
- CDKN1A (cyclin dependent kinase inhibitor 1A)
- CHML (CHM like Rab escort protein)
- CHP2 (calcineurin like EF-hand protein 2)
- COMMD8 (COMM domain containing 8)
- CRB1 (crumbs cell polarity complex component 1)
- CYB5B (cytochrome b5 type B)
- CYLD (CYLD lysine 63 deubiquitinase)
- CYP1A1 (cytochrome P450 family 1 subfamily A member 1)
- DCAF8 (DDB1 and CUL4 associated factor 8)
- DDX19A (DEAD-box helicase 19A)
- DENR (density regulated re-initiation and release factor)
- DNAJC6 (DnaJ heat shock protein family (Hsp40) member C6)
- DOK4 (docking protein 4)
- DSN1 (DSN1 component of MIS12 kinetochore complex)
- EHD1 (EH domain containing 1)
- ERVMER34-1 (endogenous retrovirus group MER34 member 1, envelope)
- EZR (ezrin)
- FGA (fibrinogen alpha chain)
- FUBP1 (far upstream element binding protein 1)
- GABBR2 (gamma-aminobutyric acid type B receptor subunit 2)
- GABRR2 (gamma-aminobutyric acid type A receptor subunit rho2)
- GOLGB1 (golgin B1)
- GPR161 (G protein-coupled receptor 161)
- HADHB (hydroxyacyl-CoA dehydrogenase trifunctional multienzyme complex subunit beta)
- IFNA2 (interferon alpha 2)
- ILRUN (inflammation and lipid regulator with UBA-like and NBR1-like domains)
- LAT2 (linker for activation of T cells family member 2)
- LINC01565 (long independently transcribed non-coding RNA 1565)
- MAP2K7 (mitogen-activated protein kinase kinase 7)
- MMP2 (matrix metallopeptidase 2)
- MNAT1 (MNAT1 component of CDK activating kinase)
- MTCL1 (microtubule crosslinking factor 1)
- NPEPL1 (aminopeptidase like 1)
- NRIP3 (nuclear receptor interacting protein 3)
- NUSAP1 (nucleolar and spindle associated protein 1)
- PPID (peptidylprolyl isomerase D)
- PRSS23 (serine protease 23)
- PSORS1C2 (psoriasis susceptibility 1 candidate 2)
- PTPN13 (protein tyrosine phosphatase non-receptor type 13)
- RAB21 (RAB21, member RAS oncogene family)
- REEP4 (receptor accessory protein 4)
- SMNDC1 (survival motor neuron domain containing 1)
- SOCS2 (suppressor of cytokine signaling 2)
- SOX11 (SRY-box transcription factor 11)
- TMEM97 (transmembrane protein 97)
- UFM1 (ubiquitin fold modifier 1)
- ZNF783 (zinc finger protein 783)
- ZNF787 (zinc finger protein 787)
- ZNF79 (zinc finger protein 79)
- ZNHIT2 (zinc finger HIT-type containing 2)
- ZNHIT3 (zinc finger HIT-type containing 3)
- ZNHIT6 (zinc finger HIT-type containing 6)
